CPC006 SKM1 6H-ag14361-25.0
Homo sapiens, Enrichr library LINCS L1000 Chem Pert

Set type: genes differentially expressed after treatment with a drug or compound
Resource: https://clue.io/

Up-regulated or higher (124):
- KCNMA1 (potassium calcium-activated channel subfamily M alpha 1)
- STX16 (syntaxin 16)
- EIF5A (eukaryotic translation initiation factor 5A)
- CYP51A1 (cytochrome P450 family 51 subfamily A member 1)
- CAPRIN1 (cell cycle associated protein 1)
- TJP1 (tight junction protein 1)
- CLIP1 (CAP-Gly domain containing linker protein 1)
- PIP4K2C (phosphatidylinositol-5-phosphate 4-kinase type 2 gamma)
- RTN3 (reticulon 3)
- ATP8B2 (ATPase phospholipid transporting 8B2)
- NPAS2 (neuronal PAS domain protein 2)
- ABCA6 (ATP binding cassette subfamily A member 6)
- DNMT1 (DNA methyltransferase 1)
- LLPH (LLP homolog, long-term synaptic facilitation factor)
- APBB2 (amyloid beta precursor protein binding family B member 2)
- KBTBD11 (kelch repeat and BTB domain containing 11)
- CEP68 (centrosomal protein 68)
- NALF2 (NALCN channel auxiliary factor 2)
- BTBD7 (BTB domain containing 7)
- ATP2B3 (ATPase plasma membrane Ca2+ transporting 3)
- NOX1 (NADPH oxidase 1)
- GNAT1 (G protein subunit alpha transducin 1)
- BNIP3L (BCL2 interacting protein 3 like)
- PRNP (prion protein (Kanno blood group))
- MFNG (MFNG O-fucosylpeptide 3-beta-N-acetylglucosaminyltransferase)
- ARHGAP28 (Rho GTPase activating protein 28)
- KLF9 (KLF transcription factor 9)
- CLU (clusterin)
- PCDHB17P (protocadherin beta 17 pseudogene)
- BIN3-IT1 (BIN3 intronic transcript 1)
- TCF12 (transcription factor 12)
- ITGA2 (integrin subunit alpha 2)
- NOS2 (nitric oxide synthase 2)
- BBLN (bublin coiled coil protein)
- ACTL7A (actin like 7A)
- DPYSL4 (dihydropyrimidinase like 4)
- KCNJ16 (potassium inwardly rectifying channel subfamily J member 16)
- PSG3 (pregnancy specific beta-1-glycoprotein 3)
- PLCE1 (phospholipase C epsilon 1)
- EDEM3 (ER degradation enhancing alpha-mannosidase like protein 3)
- EDEM2 (ER degradation enhancing alpha-mannosidase like protein 2)
- ADAMTS8 (ADAM metallopeptidase with thrombospondin type 1 motif 8)
- ATRX (ATRX chromatin remodeler)
- PAX4 (paired box 4)
- TAF6 (TATA-box binding protein associated factor 6)
- NRTN (neurturin)
- PCLAF (PCNA clamp associated factor)
- CCHCR1 (coiled-coil alpha-helical rod protein 1)
- PTMA (prothymosin alpha)
- LDOC1 (LDOC1 regulator of NFKB signaling)
- KCNK5 (potassium two pore domain channel subfamily K member 5)
- CCND2 (cyclin D2)
- TNK2 (tyrosine kinase non receptor 2)
- TBC1D1 (TBC1 domain family member 1)
- AP1S2 (adaptor related protein complex 1 subunit sigma 2)
- CAPG (capping actin protein, gelsolin like)
- ALDH6A1 (aldehyde dehydrogenase 6 family member A1)
- LRBA (LPS responsive beige-like anchor protein)
- ULK2 (unc-51 like autophagy activating kinase 2)
- RAB11FIP2 (RAB11 family interacting protein 2)
- MTCL1 (microtubule crosslinking factor 1)
- IGHM (immunoglobulin heavy constant mu)
- AP1S1 (adaptor related protein complex 1 subunit sigma 1)
- TBC1D9 (TBC1 domain family member 9)
- ADH5 (alcohol dehydrogenase 5 (class III), chi polypeptide)
- IGFBP1 (insulin like growth factor binding protein 1)
- HUS1 (HUS1 checkpoint clamp component)
- RENBP (renin binding protein)
- CBFA2T2 (CBFA2/RUNX1 partner transcriptional co-repressor 2)
- AMDHD2 (amidohydrolase domain containing 2)
- IL27RA (interleukin 27 receptor subunit alpha)
- IL22RA1 (interleukin 22 receptor subunit alpha 1)
- CLEC7A (C-type lectin domain containing 7A)
- SFRP1 (secreted frizzled related protein 1)
- ATP6V0A1 (ATPase H+ transporting V0 subunit a1)
- KIR2DS5 (killer cell immunoglobulin like receptor, two Ig domains and short cytoplasmic tail 5)
- COX7C (cytochrome c oxidase subunit 7C)
- CPA2 (carboxypeptidase A2)
- KIR3DL1 (killer cell immunoglobulin like receptor, three Ig domains and long cytoplasmic tail 1)
- YRDC (yrdC N6-threonylcarbamoyltransferase domain containing)
- BICD2 (BICD cargo adaptor 2)
- ASMTL (acetylserotonin O-methyltransferase like)
- IDUA (alpha-L-iduronidase)
- AAGAB (alpha and gamma adaptin binding protein)
- PODNL1 (podocan like 1)
- DMWD (DM1 locus, WD repeat containing)
- ANK1 (ankyrin 1)
- COQ8A (coenzyme Q8A)
- CD164 (CD164 molecule)
- MIA2 (MIA SH3 domain ER export factor 2)
- DTNA (dystrobrevin alpha)
- HUNK (hormonally up-regulated Neu-associated kinase)
- PIGF (phosphatidylinositol glycan anchor biosynthesis class F)
- HTT (huntingtin)
- FAM153A (family with sequence similarity 153 member A)
- IFT81 (intraflagellar transport 81)
- NOP14-AS1 (NOP14 antisense RNA 1)
- NR4A2 (nuclear receptor subfamily 4 group A member 2)
- PTPN21 (protein tyrosine phosphatase non-receptor type 21)
- ABCA5 (ATP binding cassette subfamily A member 5)
- HOXB8 (homeobox B8)
- BIN3 (bridging integrator 3)
- ENDOU (endonuclease, poly(U) specific)
- ENSA (endosulfine alpha)
- HAVCR1 (hepatitis A virus cellular receptor 1)
- ECE2 (endothelin converting enzyme 2)
- ITIH3 (inter-alpha-trypsin inhibitor heavy chain 3)
- LY75 (lymphocyte antigen 75)
- DKFZP434A062 (uncharacterized LOC26102)
- DDX31 (DEAD-box helicase 31)
- RBCK1 (RANBP2-type and C3HC4-type zinc finger containing 1)
- ZKSCAN4 (zinc finger with KRAB and SCAN domains 4)
- KLHL26 (kelch like family member 26)
- PATJ (PATJ crumbs cell polarity complex component)
- NPRL3 (NPR3 like, GATOR1 complex subunit)
- PDE4DIP (phosphodiesterase 4D interacting protein)
- CD4 (CD4 molecule)
- IMPDH1 (inosine monophosphate dehydrogenase 1)
- JADE2 (jade family PHD finger 2)
- LDLR (low density lipoprotein receptor)
- ATP6V1E1 (ATPase H+ transporting V1 subunit E1)
- MIR9-1HG (MIR9-1 host gene)
- FGFR4 (fibroblast growth factor receptor 4)
- PTPRB (protein tyrosine phosphatase receptor type B)

Down-regulated or lower (95):
CHL1 CETN3 ASPM CDK10 DPH5 FKBP4 BCL2 SNTB2 CYP39A1 ECEL1 ATP2C1 ARID3B FERMT2 CTBP2 IQGAP1 COPS8 FH ATP2A3 L1CAM RGS10 CLEC1B CABIN1 PIN1 GZMB ATP6V0E1
KCNQ1 CACNB1 ACTB BAG3 UBE2J1 C2CD2 ABCE1 MBNL1 PGRMC1 GATA3 NQO2 ADM HSPH1 CNGB1 CBLL1 ARHGDIA ALDH9A1 YWHAE CCNF PAIP1 CHIT1 SQLE GAPDH CYP3A43 TSPOAP1
CLEC2B SLC26A1 SUPT20H RALA TIAM1 PSMA7 DCHS1 BAHD1 ST6GAL1 KRT10 AGK ASIC2 SLC38A6 APOC1 IGHM ATP2B2 COASY H2BC8 GUCY1A1 SEC61A2 ALDH4A1 PIK3C3 AK2 EML3 MTERF3
BACE2 SERPINB3 ALMS1 NOL7 NRAS GAR1 ALDOA CSRP1 BTG4 MYDGF ATF7IP SIKE1 CYLD MELK TMEM267 ICAM3 CDC42 CLN5 QTGAL TMT1A
